Set: BRD-K20755323_-666_PC3_24.0_h_40.0_um
Species: Homo sapiens
Database: Harmonizome dataset LINCS L1000 CMAP Signatures of Differentially Expressed Genes for Small Molecules
Set type: small molecule perturbation
Association: gene-small molecule associations by differential expression of gene following small molecule perturbation
Measurement: gene expression by L1000 assay

Increased expression (177):
1060P11.3, AARS1, ABCC3, ADM, AKR1B10, AKR1C1, AKR1C2, ALAS1, ALDOC, AMIGO2, AQP3, ARG2, ARHGEF2, ARMCX3, ARNT2, ASNS, ATF4, ATP9A, BASP1, BCL2L2, BLVRB, BNIP3, BNIP3L, C14orf132, CA1,
CA2, CARS1, CAST, CBS, CCDC92, CCPG1, CD55, CDKN1A, CEACAM5, CEACAM6, CEACAM7, CEBPG, CES2, CHST2, COLEC12, COXFA4L2, CSTA, CTH, CTSL, CYP1B1, DDIT3, DDIT4, DENND1B, DNAJB9, EDEM1,
EFS, EGFR, EIF2AK3, EIF4EBP1, ENO2, EXT1, FADS1, FBN2, FCGR2A, FKBP11, FOLR1, FZD10, GADD45A, GALC, GAREM1, GARS1, GBE1, GFPT1, GLRX, GRB7, GSDMB, GSTA1, GTPBP2, GULP1, H1-0,
HERPUD1, HMOX1, HSP90B1, HSPA13, HSPA5, HYOU1, IFRD1, IGFBP3, INAVA, IRF9, KCNK1, KLF4, LAMP2, LARP6, LDOC1, LGALS4, LIMCH1, LOX, LRP10, MAP1B, MARS1, MFAP5, MIR22HG, MLLT11, MTHFD2,
MTMR11, MXI1, NCOA3, NDRG1, NEAT1, NIBAN1, NT5E, NUCB2, NUPR1, OLFM4, OS9, OSBPL10, P4HA1, PAPSS2, PCK2, PCSK1N, PDGFA, PDIA3, PFKFB3, PHGDH, PIEZO2, PIP5K1B, PLA2G4A, PLIN2, PLPP3,
PMAIP1, POLD4, PPIB, PPP1R3C, PSAP, PSAT1, PYCR1, RAP1GAP, RIOK3, RNASE1, RNASE4, RNF187, RRBP1, S100P, SARS1, SCG5, SCNN1A, SDC1, SEC24D, SEL1L, SELENBP1, SERINC5, SHMT2, SLC2A10, SLC3A2,
SLC6A8, SLC7A1, SLC7A11, SLC7A5, SLC7A7, SPAG4, SQSTM1, SRGN, STC2, TCEA1, TGFA, TPP1, TRAM1, TRIB3, TRIM2, TXNIP, UGDH, UPP1, VEGFA, WARS1, WIPI1, WSB1, XBP1, XPOT, YARS1,
YPEL5, ZNF423

Decreased expression (113):
- ACTN1 (actinin alpha 1)
- AKAP7 (A-kinase anchoring protein 7)
- ASF1B (anti-silencing function 1B histone chaperone)
- ATAD2 (ATPase family AAA domain containing 2)
- AURKB (aurora kinase B)
- B4GALT6 (beta-1,4-galactosyltransferase 6)
- BCL2A1 (BCL2 related protein A1)
- BCLAF1 (BCL2 associated transcription factor 1)
- BIRC5 (baculoviral IAP repeat containing 5)
- BLM (BLM RecQ like helicase)
- BLMH (bleomycin hydrolase)
- BUB1 (BUB1 mitotic checkpoint serine/threonine kinase)
- CCNA2 (cyclin A2)
- CCNF (cyclin F)
- CDC25A (cell division cycle 25A)
- CDC42 (cell division cycle 42)
- CDCA3 (cell division cycle associated 3)
- CDK1 (cyclin dependent kinase 1)
- CDK2 (cyclin dependent kinase 2)
- CEP55 (centrosomal protein 55)
- CHEK1 (checkpoint kinase 1)
- CKAP2 (cytoskeleton associated protein 2)
- CKS2 (CDC28 protein kinase regulatory subunit 2)
- COL4A2 (collagen type IV alpha 2 chain)
- CSE1L (chromosome segregation 1 like)
- CXCL10 (C-X-C motif chemokine ligand 10)
- CXCL13 (C-X-C motif chemokine ligand 13)
- DBF4 (DBF4-CDC7 kinase regulatory subunit)
- DBI (diazepam binding inhibitor, acyl-CoA binding protein)
- DDX39A (DExD-box helicase 39A)
- DHX9 (DExH-box helicase 9)
- DLGAP5 (DLG associated protein 5)
- DUT (deoxyuridine triphosphatase)
- EPB41L2 (erythrocyte membrane protein band 4.1 like 2)
- FASTKD5 (FASTK mitochondrial RNA regulator 5)
- FEN1 (flap structure-specific endonuclease 1)
- FH (fumarate hydratase)
- FKBP5 (FKBP prolyl isomerase 5)
- G3BP1 (G3BP stress granule assembly factor 1)
- GALNT2 (polypeptide N-acetylgalactosaminyltransferase 2)
- GINS2 (GINS complex subunit 2)
- GRPEL1 (GrpE like 1, mitochondrial)
- H2AX (H2A.X variant histone)
- HMGB2 (high mobility group box 2)
- HNRNPD (heterogeneous nuclear ribonucleoprotein D)
- HOXC6 (homeobox C6)
- JADE2 (jade family PHD finger 2)
- KIF20A (kinesin family member 20A)
- LMNB1 (lamin B1)
- MAD2L1 (mitotic arrest deficient 2 like 1)
- MCAM (melanoma cell adhesion molecule)
- MCM10 (minichromosome maintenance 10 replication initiation factor)
- MCM3 (minichromosome maintenance complex component 3)
- MCM4 (minichromosome maintenance complex component 4)
- MCM6 (minichromosome maintenance complex component 6)
- MCM7 (minichromosome maintenance complex component 7)
- MRPS12 (mitochondrial ribosomal protein S12)
- MRPS30 (mitochondrial ribosomal protein S30)
- MYB (MYB proto-oncogene, transcription factor)
- NAA15 (N-alpha-acetyltransferase 15, NatA auxiliary subunit)
- NCAPG (non-SMC condensin I complex subunit G)
- NOLC1 (nucleolar and coiled-body phosphoprotein 1)
- NOP56 (NOP56 ribonucleoprotein)
- NUSAP1 (nucleolar and spindle associated protein 1)
- OIP5 (Opa interacting protein 5)
- OLFM1 (olfactomedin 1)
- PAICS (phosphoribosylaminoimidazole carboxylase and phosphoribosylaminoimidazolesuccinocarboxamide synthase)
- PBK (PDZ binding kinase)
- PCLAF (PCNA clamp associated factor)
- PEBP1 (phosphatidylethanolamine binding protein 1)
- PLK1 (polo like kinase 1)
- POLR3K (RNA polymerase III subunit K)
- PPIF (peptidylprolyl isomerase F)
- PRC1 (protein regulator of cytokinesis 1)
- PRMT1 (protein arginine methyltransferase 1)
- PRPF31 (pre-mRNA processing factor 31)
- PRPF4 (pre-mRNA splicing tri-snRNP complex factor PRPF4)
- PTMA (prothymosin alpha)
- PTTG1 (PTTG1 regulator of sister chromatid separation, securin)
- RFC3 (replication factor C subunit 3)
- RFC5 (replication factor C subunit 5)
- RRM1 (ribonucleotide reductase catalytic subunit M1)
- SEPTIN11 (septin 11)
- SHCBP1 (SHC binding and spindle associated 1)
- SKP2 (S-phase kinase associated protein 2)
- SLC5A6 (solute carrier family 5 member 6)
- SNRPB (small nuclear ribonucleoprotein polypeptides B and B1)
- SNRPD1 (small nuclear ribonucleoprotein D1 polypeptide)
- SORD (sorbitol dehydrogenase)
- SPC25 (SPC25 component of NDC80 kinetochore complex)
- SRSF1 (serine and arginine rich splicing factor 1)
- SRSF7 (serine and arginine rich splicing factor 7)
- STARD13 (StAR related lipid transfer domain containing 13)
- STMN1 (stathmin 1)
- SYNCRIP (synaptotagmin binding cytoplasmic RNA interacting protein)
- TACC3 (transforming acidic coiled-coil containing protein 3)
- TFAM (transcription factor A, mitochondrial)
- TFDP1 (transcription factor Dp-1)
- TMPO (thymopoietin)
- TOP2A (DNA topoisomerase II alpha)
- TPX2 (TPX2 microtubule nucleation factor)
- TRIP13 (thyroid hormone receptor interactor 13)
- TSPYL4 (TSPY like 4)
- TUBB (tubulin beta class I)
- TUBB4B (tubulin beta 4B class IVb)
- TYMS (thymidylate synthetase)
- TYRP1 (tyrosinase related protein 1)
- UBE2S (ubiquitin conjugating enzyme E2 S)
- UNG (uracil DNA glycosylase)
- VRK1 (VRK serine/threonine kinase 1)
- WDR1 (WD repeat domain 1)
- ZBTB18 (zinc finger and BTB domain containing 18)
- ZWILCH (zwilch kinetochore protein)
